# GNRHR

Organism: Homo sapiens
Source: Harmonizome dataset LINCS L1000 CMAP CRISPR Knockout Consensus Signatures
Set type: gene perturbation
Association: gene-gene associations by differential expression of gene A following perturbation of gene B
Measurement: gene expression by L1000 assay

gonadotropin-releasing hormone receptor. This gene encodes the receptor for type 1 gonadotropin-releasing hormone. This receptor is a member of the seven-transmembrane, G-protein coupled receptor (GPCR) family. It is expressed on the surface of pituitary gonadotrope cells as well as lymphocytes, breast, ovary, and prostate. Following binding of gonadotropin-releasing hormone, the receptor associates with G-proteins that activate a phosphatidylinositol-calcium second messenger system. Activation of the receptor ultimately causes the release of gonadotropic luteinizing hormone (LH) and follicle stimulating hormone (FSH). Defects in this gene are a cause of hypogonadotropic hypogonadism (HH). Alternative splicing results in multiple transcript variants encoding different isoforms. More than 18 transcription initiation sites in the 5' region and multiple polyA signals in the 3' region have been identified for this gene. [provided by RefSeq, Jul 2008] (NCBI Entrez Gene Database, 2798)

Increased expression (250):
PI3, GPRC5A, CXCL5, S100P, OLFM4, TM4SF1, HMGCS1, ISG20, FKBP11, MALL, MT1X, ZFP36L2, CEACAM6, KLK10, MT1G, SLC6A14, CARMIL1, PDZK1IP1, SERPINB5, KRT6A, CXCL8, LCN2, SPRR3, FIS1, POU2AF1,
SLC26A3, LGALS4, STC2, DAXX, XIC, FXYD3, SAT1, FABP1, KRT6B, AQP3, AKR1B10, MT1H, KRT20, PIP5K1B, CXCL1, CDH17, CEACAM5, MT1E, PPBP, RBM34, TIMM22, SFN, ABLIM1, REG3A, XK,
GALNT1, PTHLH, SERPINB1, SI, TRIM29, ROBO1, SCEL, BASP1, MT1HL1, CLIC3, MT1F, PON2, S100A7, DSG3, KRT14, SPRR2B, STOM, SLC7A1, SLC16A1, CLCA4, ZNF165, TMEM59, REG1A, DEFA5, MMP3,
TNFAIP3, FGFBP1, ADD3, MVP, CXCL6, DNAJA3, SLPI, ABHD4, CDKN1A, SPRR1B, CEACAM7, STK39, GPA33, GNAS, CST7, PITX3, CXCL2, FBXO11, IL1RN, MXI1, PENK, DNAJB9, ADIRF, SLC39A14, ANXA1,
MSMO1, PRAME, TOX, PRSS3, CXCL13, DNAJC6, SSR4, P2RX5, CDH2, PAX5, LRP4, IGFBP2, HSPA2, KCNJ16, SERPINB4, CRCT1, H2BC5, DKK1, KDM5A, GPD1L, HEPH, IER3, AOC1, ETHE1, MAB21L2,
DRC9, MARCHF8, AREG, MT1M, ASS1, MT2A, SERPINB3, LAMP3, RPS26, EIF2S3, BMP2, DEFA6, SPRR1A, CNOT4, KRT13, IRS2, RGS13, MBOAT2, RCAN1, WIPI1, ASAP2, CA2, TGFA, GHITM, S100A10,
ABCB1, ANXA11, ZC3H12A, RABAC1, TAC1, IFITM1, IFI27, ID1, CDR2, RHCG, TRIM16, SULT1C2, CALB1, HSPH1, PPIF, BAMBI, SPINK4, H2AC6, MAP4K4, CFB, NTRK2, CX3CL1, FGFR3, KRT16, IL33R,
TM4SF20, PCSK5, ALDH5A1, HSPA1A, DDIT4, AMDHD2, AKAP12, SERPINB2, PLK2, RAI14, CYP1B1, IL1R2, S100A12, VPREB1, SLC4A4, STON1, SIK1, CD79A, SLC18A1, EIF5B, ACE2, CA12, TCN1, FAM171A1, SPTBN1,
MEP1A, ATP9A, EDN3, GALNT7, FOSL2, POU4F1, C1S, KLF4, PPP1R15A, S100A8, TGM2, PPP3CC, PIK3IP1, S100A14, MRPS16, ALDH1A1, NFIL3, CLCN3, FNDC3B, SMC1A, E2F2, NOP53, NARS1, IL1B, JUND,
ALDH3A1, RUNX3, KLF5, CXCL3, NCOA4, MINK1, SLC39A4, RPL14, SOX9, ETNK1, MXRA7, PRKCA, CLIC5, TBX3, ATF3, CHPT1, ABCG2, DPEP1, CD55, SERPINI1, SHISAL1, MAP1LC3B, RNPS1, CEACAM1, SEMA3B

Decreased expression (248):
KDM5D, RPS4Y1, CXCL9, CILP, FGL2, CXCL10, RCAN2, CREB1, C7, TIMP3, TAGLN, COL1A2, DEGS1, RAPSN, CLEC7A, TMSB15A, ESR1, COL3A1, EIF1AY, MS4A6A, PBX3, NREP, CNPY3, HOXB6, BPHL,
EXPH5, PDLIM3, GUSBP3, HOXB2, HS2ST1, APOD, SERPINF1, AURKB, DAPK1, MLPH, SELENOP, NVL, CD14, DHFR, ZFPM2, HLA-DQA1, CLEC2B, ATP8B1, IFI44L, CD300A, FN1, ZBTB20, BCHE, IGF1, PRR11,
RDX, CASP2, PTGER3, ADGRF5, SLC43A3, CPVL, ASRGL1, LY6E, HAUS2, CP, NBPF10, THBS2, CD36, PDGFRA, MMP2, PRKAR2B, NELL1, CEP15, LST1, NFATC3, IMPA2, PPP2R1B, DSE, ACSL1, POSTN,
TARDBP, TLR2, NOTCH2NLA, ZNF160, PCP4, FASN, DDX3Y, MEIS2, PAFAH1B1, H2AZ2, ANXA6, RARRES2, GLO1, FBXW12, MB, REEP1, ADCY1, MARCHF1, SCGB2A1, ENPP1, PSRC1, NNAT, SLC29A1, DCN, LMNB2,
CIT, RHOBTB3, FRS2, KLHDC3, PER3, FEN1, CCR1, LCP1, BARD1, RXRA, CX3CR1, AKR1B1, AEBP1, SRSF7, GSTA4, DHDDS, CYBB, DKFZP586I1420, H2AX, ACTG2, PRKCB, SKIC2, SNX7, NPIPB3, CYP2A6,
KIF14, AKR1C2, CCR5, SLC39A6, IPO9, PHTF2, BIRC5, HAMP, IFI44, CD99, ARHGDIB, GGCT, AP1S2, PPP1R14B, THBS4, REC8, ESRP2, MXRA5, CD4, IL10RA, VANGL1, COL9A2, CD84, KCTD12, SUMO3,
RTN1, PLIN1, STK10, GSTT1, TLN1, BNIP3, ITM2A, COL6A3, STEAP3, YME1L1, FRZB, SNX10, ASPN, TDO2, SLIT2, ASGR2, PRDX2, MOXD1, SIX1, GPC1, SYNJ2, TMEM176B, C6, SPRY1, FCGR2B,
AGR2, TMEM14A, PCLAF, HLA-DPA1, ZNF124, HIP1, SPIN1, NID1, NID2, RNASE6, TIMM17B, FXYD6, CCR2, GNMT, PON3, SYNE3, TMPRSS4, ZBED5, KCTD14, SRPX, NPM3, ZNF611, PTP4A3, PLN, CCL2,
LDOC1, NOTCH2, DPYD, TMEM63A, ZC2HC1A, FBP1, S100A4, PCGF3, CUEDC1, ACAD8, CYP39A1, HELLS, CCNA2, WASHC5, THY1, ELN, AKR1C1, AIF1, DYNLL1, SAMHD1, GNAO1, CTNNBIP1, SCGN, PHGDH, NCOA3,
FBXL5, CD33, LAPTM5, MGP, NTAN1, RBM3, IRF8, CYP2B6, ERBB3, PTPRN2, PPFIBP1, GRB14, TFAM, SEPTIN10, CDC42EP3, GNA15, SDHD, TGFB1, PDLIM5, TBC1D9, CD163, ACTC1, HMGB3

Link: https://ncbi.nlm.nih.gov/gene/2798
